# CPC013 HEPG2 6H-BRD-K84677391-10.0

Organism: Homo sapiens
Source: Enrichr library LINCS L1000 Chem Pert
Set type: genes differentially expressed after treatment with a drug or compound
Resource: https://clue.io/

Up-regulated or higher (55):
- INHBE (inhibin subunit beta E)
- ZNHIT6 (zinc finger HIT-type containing 6)
- HLTF (helicase like transcription factor)
- FEZ2 (fasciculation and elongation protein zeta 2)
- CDK6 (cyclin dependent kinase 6)
- CIB2 (calcium and integrin binding family member 2)
- ZNF79 (zinc finger protein 79)
- TM9SF3 (transmembrane 9 superfamily member 3)
- ART3 (ADP-ribosyltransferase 3 (inactive))
- ARHGAP28 (Rho GTPase activating protein 28)
- HEMK1 (HemK methyltransferase 1, mitochondrial release factors N(5)-glutamine)
- LHCGR (luteinizing hormone/choriogonadotropin receptor)
- BCAT1 (branched chain amino acid transaminase 1)
- ALDH3B1 (aldehyde dehydrogenase 3 family member B1)
- HSPA1A (heat shock protein family A (Hsp70) member 1A)
- CNNM3 (cyclin and CBS domain divalent metal cation transport mediator 3)
- DDX60 (DExD/H-box helicase 60)
- GABRA6 (gamma-aminobutyric acid type A receptor subunit alpha6)
- ZNHIT2 (zinc finger HIT-type containing 2)
- NPRL2 (NPR2 like, GATOR1 complex subunit)
- BRCA2 (BRCA2 DNA repair associated)
- GM2A (ganglioside GM2 activator)
- RHOA (ras homolog family member A)
- CCHCR1 (coiled-coil alpha-helical rod protein 1)
- DDX19A (DEAD-box helicase 19A)
- DLGAP1 (DLG associated protein 1)
- INSIG1 (insulin induced gene 1)
- APEH (acylaminoacyl-peptide hydrolase)
- DNAJC9 (DnaJ heat shock protein family (Hsp40) member C9)
- AMACR (alpha-methylacyl-CoA racemase)
- STMN1 (stathmin 1)
- GCAT (glycine C-acetyltransferase)
- ASGR2 (asialoglycoprotein receptor 2)
- CHRNG (cholinergic receptor nicotinic gamma subunit)
- PYGL (glycogen phosphorylase L)
- AJAP1 (adherens junctions associated protein 1)
- DHRS12 (dehydrogenase/reductase 12)
- CD84 (CD84 molecule)
- CACNB2 (calcium voltage-gated channel auxiliary subunit beta 2)
- PSMA7 (proteasome 20S subunit alpha 7)
- PODNL1 (podocan like 1)
- AKR1C1 (aldo-keto reductase family 1 member C1)
- GRTP1 (growth hormone regulated TBC protein 1)
- GYPA (glycophorin A (MNS blood group))
- ZNF783 (zinc finger protein 783)
- CD68 (CD68 molecule)
- NFIB (nuclear factor I B)
- TIMELESS (timeless circadian regulator)
- MAOB (monoamine oxidase B)
- EPB41L1 (erythrocyte membrane protein band 4.1 like 1)
- API5 (apoptosis inhibitor 5)
- CREB3L1 (cAMP responsive element binding protein 3 like 1)
- APOC4 (apolipoprotein C4)
- IKBKE (inhibitor of nuclear factor kappa B kinase subunit epsilon)
- DNAAF2 (dynein axonemal assembly factor 2)

Down-regulated or lower (53):
ABCG1 AP3D1 ARHGEF18 ASPH ATP2A3 ATP6V1E1 BAD CAPN10 CCKBR CLIP1 COX7C CYP2W1 DAXX DPT DPYD DTNA DTNB DYRK1B EIF3M GALR2 GNAT1 GUCY1B1 GUCY1B2 HAVCR1 HMOX1
HNRNPA3 HUNK HUS1 HUWE1 ID4 IDE IER3IP1 IFRD1 IL22RA1 INTS9 JUN KATNA1 KCNA6 L1CAM LOC220594 NPAS1 NR0B1 NR0B2 NTRK2 PLSCR2 PPFIBP2 PPIA PRPF18 PSMB1 PTGDR
RBCK1 SLC29A1 TMEM109
